Klf5 Glutathione Suppress P190-Bcr-Abl GSE115919 1
Mus musculus, Enrichr library RNAseq Automatic GEO Signatures Mouse

Study: GSE115919
Set type: genes differentially expressed between conditions of a GEO RNA-seq study

Up-regulated or higher (249):
Slc39a14 Etv3 Ms4a1 Prkce Zfp462 Cpt1b Dclk2 Abcd4 Sh3bp1 Tada2b Kdm6b Rrp1b St14 Cpd Spred3 Rpl3 Map4k5 Cdhr2 Adat3 Pdlim2 Scarb1 Slc34a1 Syne2 Lmo7 Ubald1
Camk1d Dgat2 Tnnt3 Wls Gpr171 Pptc7 Smarca2 Ppil1 Mybpc2 Lrrc73 Fbxo24 Foxn2 Eln Dok1 Arid3a Clcf1 Tmem181a Ptafr Dph1 Fig4 Cnr2 Ighg2b Syde2 Tmprss13 Gimap5
Ecm1 Klhl21 GM26602 Sh2d6 Tchp Sertad2 Erdr1x Tnni2 Agpat4 Tbl2 Cnih2 Atg2b Ttll3 Limd1 Kcnma1 Zbtb32 Reep4 Bmp2k 1500011B03Rik M1ap Wdr89 Grap2 Ccr6 Scel Otud7b
Tnfrsf22 Tsr1 Ighv5-12 Rnpep Nptn Atp7b Suox Klhl14 Tub Gm12527 Kcnk5 Irf2bpl Tle1 Stac2 Haao Kcnq4 Slc7a6os Eno1 Tpm3 Cndp2 Hoxb9 Usp30 Bcar3 Sfswap Igkv16-104
Slc25a32 Traf5 Crisp1 Ppp3ca Kpna1 Noa1 E030030I06Rik Upk1b Ero1a Snx25 Zfp296 Ctsh Cpne2 Sbsn Cd180 Kcnk10 Kctd20 Rnft2 Pop5 Mc1r Otulin Tsen54 Crtc2 Vav2 Lsp1
Ddx3y Fam53a Abhd12 Sub1 P2rx4 Slc48a1 Smim5 Klhdc2 Ap1m2 Dzip1 Gstt1 Zfp827 Clic4 Glg1 A930004D18Rik Vcl Taf4b Flt3 Prkab2 Ighg2c Omp Tmem82 Usp36 Cnih4 Zpbp
Spring1 Fabp5 Srrm3 Ncor2 Ogfod3 Orm2 Bri3bp Loxl3 Ccr7 Arid3b Ier5 Hepacam2 Nherf2 Garre1 Pitpnm2 Lrtm2 AC139131.1 Rasgrp1 Mllt6 Klhl15 St6galnac4 Creb3l1 1110059E24Rik Polr1a Cd3d
Dnah17 Cyp4f18 Bank1 Pgf Plekhg3 Shroom3 Btg3 Hip1r S100a4 Ptprs Rasa2 Cdkl1 Iglc1 Tmprss11d Pdcd2 Zbed6 Pde1b Chd7 Myo5a Polr3e Rin3 Tnfrsf13c Carmil3 Arhgap27 Malt1
Pcolce Acot1 Slc25a15 Vars1 Bhlhe41 Chsy1 Slc7a6 Stat5b Crisp3 Ube2q2 Erbb3 Il33 Gpr155 Agfg1 Unc119b Simc1 Rassf1 Fanca Arhgef11 Mphosph9 Efcab7 Plch1 Upb1 Mideas Gm16550
Pip4k2a Clcn3 Vps37b Grb10 Gan Fbrsl1 Nedd4l Reln Kctd14 Eif2ak1 Ankrd37 Nek7 Akr7a5 Ikzf4 Scd1 Ptprj Tmem181b-ps Igkv4-54 Apc2 S1pr1 Prr7 B4galt1 Acsl1 Casp9

Down-regulated or lower (250):
1600014C10Rik, 2200002D01Rik, 2810025M15Rik, Abhd4, Abi2, AC149090.1, Acadsb, Ada, Adgrg7, Agbl3, Aldh1b1, Aldh1l1, Aldh3b1, Aldh7a1, Amacr, Amot, Apobec3, Arhgap5, Arhgef9, Armcx1, Armcx2, Armcx3, Atg4c, Atxn10, Bbs7,
BC026585, BC064078, BC094916, Bcl2l2, Bcorl1, Bex3, Bkgd, Bmal1, C330018D20Rik, Calcoco1, Calr, Cand2, Casp4, Cat, Cav2, Ccnjl, Cdca7l, Cdk6, Cdyl2, Cep131, Cfap45, Cfl2, Chd3, Chd9, Cmtm4,
Cox6a2, Cpne3, Ctdspl, Ctif, Ctsl, Cul9, Cyp2d22, Cyp2j9, Cyp4f16, Daam1, Dbp, Ddx60, Dennd2c, Derl3, Dgcr6, Dglucy, Dhx58, Dnal1, Dock7, Dusp5, Dync2li1, Ehbp1, Enpp1, Ephb6, Etv5,
Exoc6b, Fam171a1, Fas, Fhl1, Flrt2, Fmn2, Fnbp1l, Frmd4b, Fzd7, Gabarap, Garem1, Gas2l3, Gatm, Gfra2, Ggh, Galt, Gimap9, Glod4, Gm15280, Gm2223, Gm8815, Gmpr, Gprasp2, Gpt2, Gspt2,
Gstk1, Gstm1, Gtf2ird1, H1f0, H2-K2, H2-T7, Hebp2, Herpud1, Homer3, Homez, Hpcal1, Hs1bp3, Hsbp1, Hspa13, Hspa5, Idh1, Ifi209, Ifi27, Ighv1-78, Ighv3-2, Ighv3-8, Il12a, Inpp5a, Irf9, Kansl1l,
Kdm5b, Kifap3, Kit, Klhl22, Klhl23, Klrb1c, Laptm4b, Lasp1, Lgals3bp, Lgr5, Lonrf1, Lrfn4, Lrrc1, Lrrc49, Maf, Maged1, Maged2, Maml3, Manf, Mansc1, Map2, Mctp1, Mdc1, Mindy4, Msl3l2,
Mthfr, Muc13, Myo1b, Nectin3, Nhsl1, Nlrc4, Nlrp1a, Nme4, Nnt, Nucb1, Oas1a, Osbpl3, Pam, Parp12, Pcdhb17, Pcdhb20, Pcdhb22, Pcdhga6, Pcdhgb5, Pcdhgb7, Pdia3, Pdia6, Phlda3, Pak1, Pla2g4a,
Plekha8, Plekhb2, Plekhf1, Plod2, Plscr1, Plxdc1, Polr1h, Pop4, Ppa1, Prkra, Prpf40b, Pter, Ptov1, Qpct, Rabl2, Rasal2, Rnf130, Rtp4, Rxfp1, Satb1, Sccpdh, Sdc1, Sdf2l1, Sh3kbp1, Shb,
Shf, Shfl, Sipa1l3, Slc25a24, Slc8a1, Snap47, Sntb1, Snx10, Spn, Tal1, Tbc1d2b, Tbcb, Tceal8, Tcn2, Themis2, Thnsl1, Thrb, Tiam2, Tmem98, Tmlhe, Tmtc4, Tox, Trim16, Trim6, Ttc3,
Ttc8, Uaca, Ubash3a, Vav3, Wdpcp, Whrn, Zcchc24, Zfhx2, Zfp109, Zfp11, Zfp114, Zfp128, Zfp184, Zfp219, Zfp248, Zfp286, Zfp354c, Zfp358, Zfp365, Zfp449, Zfp518b, Zfp773, Zkscan16, Znrf1, Zscan18
